# Cortex RNA M34 Module (Darkmagenta) PMID26900923

Organism: Mus musculus
Source: Enrichr library HDSigDB Mouse 2021
Set type: gene signatures collected for Huntington's disease research
Resource: https://www.hdinhd.org/

Genes (945):
Pde11a, Elp1, Strn, Dip2c, Pcdhga10, Cntnap2, Lmln, Rbms1, Bcl9, Ncam2, Pcdhga12, Dzank1, Ppp1r9a, Ncor1, Nbas, Kdm5a, Srgap2, Adar, Pex5l, Zfyve26, Rbsn, Akt3, Phactr2, Dync2h1, Inpp5b,
Mcm3ap, Bptf, Grin2a, Lmo7, Myo9b, Lpcat1, Papln, Rest, Insr, Pcdhb17, Glt1d1, Arhgef11, Cdk14, Crebbp, Wdr7, Trps1, Zbtb38, Rapgef1, Sepsecs, Ubap2l, Exph5, Atp8a2, Nebl, Mccc1, Cdh7,
Sgip1, Hrh2, Pcdhac2, Bbs1, Scaf11, Pik3r4, Dscam, Exoc4, Grik3, Sugp2, Tro, Tmem132d, Pigg, Snx29, Esyt2, Ppm1l, Asap1, Nhs, Xpr1, Mkln1, Arhgap21, Rims3, Wnk3, Mast4, L1cam,
Chd6, Drp2, Kcnq3, Vwa8, Abca3, Dnmt1, Pds5a, Dennd4a, Tmem131, Rims1, Nav1, Cntrl, Lmbrd2, Lnpep, Pcdhgc4, Gpr158, Dgkq, Iqgap2, Zgpat, Tmod2, Slc38a1, Ntrk2, Scn2b, Pgr, Epha5,
Pcdha10, Arnt, Plcg1, Eif4g1, Atxn1l, Btrc, Elapor2, Uhmk1, Opa1, Med12l, Hectd4, Adcy3, AW551984, Mecp2, Epg5, Kif1b, Tbck, Rps6ka3, Tbc1d16, Klhl24, Pcdhga5, Clasp2, Trrap, Dnajc13, Pcdha5,
Usf3, Abca7, Gpr26, Ncoa1, Kif26b, Glg1, Arrb1, Depdc5, Frmpd3, Trip11, Cdk5rap2, Ryr2, Pum1, Nrg1, Heatr5b, Ptar1, Ccdc186, Atrx, Akap13, Nfat5, Aff3, Zbtb37, Aff4, Niban1, Prpf8,
Dusp19, Dgkh, Birc6, Gpld1, Dync1h1, Pcdha9, Grip1, Tsc2, Itpr1, Peg3, Dst, Dync2i1, Tnks, Rab3c, Cracr2a, Lrrc14b, Lmtk2, L3mbtl3, Slc26a2, Zdhhc23, Clvs1, Diaph2, Kcnj3, Jakmip2, Kremen1,
Clcn6, Cyb5d1, Nos1ap, Foxo3, Spock2, Bmpr2, Nsd2, Mrs2, Aasdh, Evi5l, Bbx, Pigb, Prrc2c, Kif5c, Adcy9, Extl3, Pik3cb, Tbc1d8b, Chd7, Pcdhgb2, Xylt1, Plxna3, Slit1, Kcnk9, Dock9,
Magi2, Mars2, Fmn1, Prox1, Clock, Itgam, Nrip1, Adam22, Mpzl3, Dop1a, Odf2, Adra1a, Ncoa2, Slc25a30, Gtf3c1, Srr, Mysm1, Kcnj6, Cux1, Slc12a6, Utp6, Kcng3, Chd3, Tbl1x, Tmem245,
Kcnh5, Ralgps1, Stxbp5, Cobl, Tenm1, Dgki, Abcc5, Vps13d, Fat3, Slc39a9, Ift172, Prdm10, Slco4c1, Drosha, Ubxn2b, Erc2, Vps13b, Ank3, Fat1, Ano3, Samd12, Reln, Slc16a7, Sntg1, Utrn,
Hint3, Siglecl2, Fryl, Nav2, Map3k4, Atf7ip, Ino80d, Stard4, Shprh, Specc1, Col12a1, Tsc1, Ckap5, Mideas, Gabrg3, Eif4g3, Apc, Ttc3, Rapgef5, Cdh12, Pcdhb2, Dido1, Hspa4l, Usp9x, Dock4,
Neto1, Xrn1, Itgb8, Trank1, Trim66, Sgtb, S100pbp, Myh10, Mtcl3, Ankrd61, Grm5, Ston2, Mboat2, Atp8a1, Shc3, Nup214, Hgf, Igsf6, Pcdhga9, Atp2b1, Exoc6b, Cast, Gbf1, Hipk2, Usp8,
Nbea, Epb41l4b, Pgap1, Agbl4, Plekhm3, Wdr48, Ppip5k1, Slc9a7, Plcb4, Cmtm4, Phc3, Usp24, Tcp11l1, Ctr9, Ubr4, Rassf8, Sipa1l3, Mau2, Rab11fip4, Cep290, Grin2b, Ppp1r12b, Cemip2, Ppp6c, Asxl1,
Pcdha8, Kdm4a, Fgf14, Ascc2, Flna, Kash5, Alg10, Arnt2, Nfrkb, Cdh6, Cerkl, Tubgcp6, Usp25, Ccdc39, Slc24a4, Pdcd11, Mical3, Phf10, Atxn7l1, Chd8, Als2, Meg3, Dhtkd1, Stim1, Agap1,
Snx27, Farp2, Csrnp3, Cyld, Phf21a, Wdr33, Hcfc1, Fam168b, Zfhx4, Ndst1, Nat10, Sdk1, Klhl11, Helz, Flt1, Psd3, Abhd2, Wdfy3, Gapvd1, Zhx1, Socs4, Eif2ak4, Dock1, Akap10, Ankfy1,
Atrnl1, Atrn, Dpp8, Vezt, Grid2ip, Cep162, Trak2, Lcor, Slc36a4, Pias1, Dlg5, Lrp1b, Nf1, Prepl, Dnajb14, Eml6, Akap6, Camk1d, Ildr2, Cplane1, Aak1, Rbm33, Kcnma1, Mpdz, Adat1,
Agtpbp1, Slit2, Syn3, Slk, Arhgef12, Dpysl3, Fbh1, Pi4ka, Def8, Sbf2, Rapgef2, Huwe1, Zfp957, Chrna7, Srgap3, Secisbp2l, Grid2, Zfyve16, Arfgef3, Spata31f3, Pdpk1, Nos1, Sesn3, Acvr1b, Castor2,
Rasal2, Agpat3, Dock3, Plcxd2, Erbb4, Topbp1, Thrb, Camk4, Megf9, Bace1, Ksr2, Mib1, Rad54l2, Dip2a, Nhlrc2, Hip1, Slc16a14, Dhx57, Dennd4c, Pcdhga3, Erc1, Gfpt1, Cyp4x1, Cdkl5, Nr2c2,
Ar, Tnrc6b, Robo2, Fam193a, Mapkbp1, Jmjd4, Ccdc171, Rora, Pcdh7, Ro60, Trpc5, Cit, Vps8, Scn8a, Pcdhga4, Setd5, Ptprd, Fam171b, Cc2d2a, Caln1, Efcab5, Hs6st3, Ice1, Gabrb1, Sgcd,
Prrg3, Ppargc1a, Farp1, Dop1b, Agl, Adcy1, Ank2, L3mbtl1, Il1rapl1, Setd2, Pclo, Asxl2, Ift140, Bbof1, Thada, Nup93, Nhsl2, Utp20, Slc4a8, Add2, Ryr3, Ppp6r2, Numa1, Zc3h12b, Fkbp15,
Klhl15, Pcdhgb7, Kctd16, Plxna2, Mycbp2, Ptprb, Parp14, Scn2a, Adat2, Sorl1, Kidins220, Mob1a, Wnk1, Diaph1, Faxc, Avl9, Igf2bp3, Nrcam, Acaca, Adgrl3, Cdh2, Gabra2, Fnbp1, Fam227a, Rnf141,
Cog5, Man1a2, Gnptab, Clgn, Wars2, Adcy6, Dicer1, Zdhhc21, Specc1l, Phka2, Yod1, Cacna1b, Adarb2, Ascc3, Tulp4, Tenm4, Gcnt7, Kcna2, Usp49, Arhgef9, Pcdha1, Gpr107, Mtmr3, Kif1a, Iqcc,
Snrnp200, Dok6, Igf1r, Tnrc6c, Ptprk, Ints7, Pcgf5, Phlpp2, Trappc11, Nwd1, Shroom4, Gabrb2, Mdc1, Kdm3b, Plekhh2, Tanc2, Wdr31, Frs2, Lpgat1, Mturn, Unc80, Jakmip3, Dlgap2, Dpy19l4, Dnajc16,
Fat4, Prdm11, Camta1, Xpo4, Ddx46, Fktn, Samd5, Celf2, Mdm4, Arhgap5, Kcnh1, Son, Alk, Spag9, Slc43a2, St8sia6, Mob1b, Cnot1, Ttc28, Mapk9, Atp11a, Cpsf4l, Setbp1, Vps13c, Hdac4,
Krt20, Sytl5, Cnot6, Kcnb2, Gfm1, Pcdhgb6, Synrg, Cdk6, Frem2, Maml3, Trpc1, Taf1, Appbp2, Eif1ax, Kif5a, Ptprg, Trip12, Nedd4, Med13l, Rnf150, Gprin3, Adgrl2, Mta3, Pdcd6ip, Slc4a10,
Dubr, Scn1a, Paqr3, Cacna1i, Gtf3c3, Pggt1b, Arid1b, Rad18, Tmem239, Cacna1a, Usp40, Pcdhga6, Slc24a2, Nt5c2, Gucy1a2, Sec22c, Hecw1, Prkce, Cmya5, Rptor, Limch1, Erich5, Cdh8, Smcr8, Ankfn1,
Kcna3, Xpo7, Nbr1, Stxbp5l, Deptor, Cyyr1, Ubxn2a, Golga4, Ghrl, Tgfbrap1, Itsn2, Tpr, Pdpr, Xpnpep3, Nfasc, Crebl2, Cdc42bpa, Kndc1, Tnfrsf18, Rab30, Prpf4b, Syne1, Ash1l, Vkorc1l1, Dlg2,
Tmem132b, Kif21a, Wasf3, Fzd3, Miat, Cacna1d, Mei1, Igf2r, Arfgef2, Lgi2, Nmt1, Trpm2, Gpr55, Gan, Sel1l, Phf24, Rab22a, Pou2f1, Cyfip2, Myt1l, Smarca2, Smad4, St8sia1, Nup205, Ap3b1,
Cpeb4, Chd2, Ccdc159, Larp4b, Oprm1, Map3k9, Usp13, Polr1a, Armcx4, Tdrkh, Scrn1, Ralgapa1, Hspa12a, Ptprt, Cemip, Anapc1, Rimbp3, Ankrd11, Lrrc8b, Fam120b, Vps33a, Klf7, Inpp1, Cds2, Gatad2b,
Srrm2, Rmnd1, Kif5b, Tcaf1, Abca5, Lyst, Fstl4, Elk1, Vps13a, Aqr, F8, Disp2, Sox6, Rimbp2, Sphkap, Prxl2c, Afdn, Samhd1, Ube3a, Ktn1, Macf1, Creb3l2, Herc1, Mon1b, Zzef1,
Pram1, Sod2, Stk24, Rab3gap1, Celf1, Nsd1, Spg11, Minar1, Fip1l1, Clasp1, Mospd2, Lrba, Erich3, Gas7, Akap5, Frmd4a, Ogdh, Arap2, Pcdhgb1, Tnpo2, Itpkb, Neo1, Fads2, Nav3, Nyap2,
Ssh1, Akap9, Rreb1, Fam168a, Pygo1, Setx, Rnf130, Wwc2, Mprip, Ncoa6, Xkr4, Klhl34, Mtmr9, Arhgap20, Syt14, Golgb1, Frrs1l, Bmp3, Cacnb4, Klf3, Traf3ip2, Ttc17, Clstn2, Rab3gap2, Lsamp,
Nipa1, Prkdc, Adarb1, Fry, Rnf214, Frmpd4, Rap1gap2, Ctnna3, Snapc1, Atf7, Clcn5, Mst1, Nek1, Baz2b, Trim56, Sox5, Mgat5, Krt12, Tep1, Parm1, Ank1, Etnk2, Aff2, Rprd1a, Kif13b,
Flnb, Ogfod1, Tnr, Myo5a, Ap3d1, Polr3a, Gpr63, Mef2a, Ksr1, Ptpn4, Lrp1, Ralgapb, Pcdhgc5, Cacna1e, Slc4a7, Herc2, Arhgap26, Efr3b, Map2k6, Pcdhga1, Hdlbp, Ryr1, Hmbox1, Prrc2b, Atp2b3,
Tbc1d5, Uprt, Xpo5, Mtor, Igfn1, Grk3, Ep400, Stx1b, Ubr2, Dstyk, Katnip, Tnpo1, Usp34, Gigyf2, Pnpla6, Cep250, Bicd1, Ttbk2, Usp32, Wee1, Ube4b, Kcnh7, Nup155, Pcdhgc3, Tom1l2,
Ttc39b, Actl10, Slit3, Fgd4, Cacna1c, Scarb2, Tmtc1, Zfc3h1, Phactr1, Eml5, Asxl3, Tln2, Clec18a, Cntn4, Klf12, Pcdhga11, Syt2, Fam217b, Btbd8, Otud3, Katnal1, Pdzd7, Glra3, Smg6, Mbd5,
Cnksr2, Itpr2, Pikfyve, Csmd1, Fan1, Fer, Kif3c, Mast2, Htr1f, Hjurp, Kcnn3, Yeats2, Acsl6, Mettl4, Alkbh8, Poc5, Magi1, Fam135b, Tnrc6a, Htr2a, Hectd1, Grin3a, Asb3, Cyfip1, Plxna4,
Rgs6, Acvr2b, Ikzf4, Trerf1, Wasf2, Nipa2, Tecpr2, Smc1a, Pcdha2, Map4k4, Slc2a13, Arhgap32, Pcid2, Rgs7bp, Dmxl2, Sv2b, Ophn1, Mga, Btbd7, Arl5a

Study: PMID:26900923
